Organism: Homo sapiens
Source: Enrichr library LINCS L1000 Chem Pert Consensus Sigs
Set type: genes differentially expressed after treatment with a drug or compound
Resource: https://maayanlab.cloud/sigcom-lincs/#/Download

Up-regulated or higher (249):
ABCC4, ACSL3, ADIPOQ, ADO, AHR, AKAP11, AKR1C1, AKR1C2, AKR7A2, ALDH1A3, ALDH2, AMPD3, AQP3, ARNT2, ASPH, ATP2A3, ATP9A, AXL, BIK, BMP4, BST2, C1R, C1S, C2CD2, CADM1,
CBR4, CCDC47, CCNF, CD36, CD38, CD40, CD9, CDKN1C, CELSR1, CHAC1, CIDEA, CILP, CLEC2B, CLGN, COMP, CPE, CREB1, CRISPLD2, CRTC3, CTSK, CXCL13, CXCL9, CYP4B1, CYP51A1, DBI,
DEGS1, DHCR24, DNAAF5, DNAJA3, DNMT1, DOCK4, ECHDC3, EDEM1, EIF5A, ELOVL6, EMP2, EPHB2, FABP4, FADS1, FADS2, FAM114A1, FASN, FBLN1, FIS1, FKBP11, FKBP1B, FKBP4, FOXA1, FOXF1, FRY,
FXYD3, G0S2, G3BP1, G6PD, GALE, GALNT7, GCG, GDF15, GEM, GLRX2, GNAI1, GNG11, GPNMB, GPRC5A, GPX1, GREM1, GSDME, GSTT1, GUCY1A1, GUCY1B1, HMGCS1, HPSE, HTATIP2, ICAM2, ID1,
IFRD2, IL11, INHBA, INPP5A, INSIG1, ITGAE, JCHAIN, KANK2, KCNJ2, KCNS3, KIAA0930, KRT19, KYNU, LAMP5, LIMCH1, LMO2, LPAR1, LPAR2, LRIG1, LSM8, LTBP3, LXN, LY6E, LY96, LYST,
MAF, MAGEA3, MAGEA6, MALL, MAOA, MAP3K5, MDK, MEIS1, MEIS2, MET, MFAP4, MIOS, MMD, MMP11, MN1, MOCOS, MRPS16, MRTFB, MSMO1, MTRR, MYLK, NBL1, NDN, NETO2, NIT1,
NMU, NUAK1, NUPR1, NVL, P4HTM, PDE10A, PDE2A, PDE4A, PDGFRA, PDGFRL, PDZD2, PGD, PHGDH, PIK3R3, PJA1, PLA2G12A, PLA2G4A, PLAAT3, PLCXD1, PLEKHM1, PLIN1, PMP22, POLG2, POU2AF1, PPARG,
PPP2R3C, PPP3CA, PRKACB, PRKAR2B, PTP4A3, RARRES2, RHOBTB3, RIN2, RNF130, RNF144A, ROBO1, ROCK2, RPS4Y1, RUNX1, S100A14, SCD, SCG5, SEMA3C, SEMA3F, SERPINE2, SERPINF1, SERPINI1, SGMS1, SIDT2, SLC19A2,
SLC24A3, SLC35F2, SLC38A1, SLC39A4, SLC50A1, SLC7A8, SLCO3A1, SLCO4A1, SMYD3, SNAI2, SPON2, SPRY1, SQLE, SRD5A1, STK39, TAX1BP3, TBC1D9, TBX3, TES, TEX2, TFAP2C, TFPI2, TGFBI, TGM2, TLE4,
TM7SF2, TMEM158, TMEM164, TMEM165, TMEM184B, TMEM45A, TPSAB1, TPSB2, TRIB2, TRIB3, TSC22D1, TSPAN4, TTC39A, TTLL12, UPF2, VKORC1, VWA5A, WASF1, WASHC4, WWC3, ZCCHC14, ZCCHC24, ZFPM2, ZNF532

Down-regulated or lower (249):
OPHN1, PEBP1, AFTPH, CRYAB, MFAP5, U2AF1, ELANE, GASK1B, LSM5, ALDH1A1, PTGS2, RWDD1, IL32, SCGB2A2, ETNPPL, NCALD, OLR1, GRIA2, NQO2, AQP1, ZIC1, CX3CR1, PDZK1, HSPA8, STUB1,
PRPF4, RAB8B, DAXX, CCNG1, F2RL1, GLYAT, CALML3, AGTR1, RCAN1, HSPD1, EPCAM, LY75, ANO1, MTCH1, EMX2, INSR, CSRP2, SPP1, TANK, PODXL, CXCL14, ALDOB, AOC1, MT2A, LTF,
PCNA, ZNF430, ATP8B4, ABCC5, PNKP, HSP90AA1, NEDD9, ADORA3, SLC6A14, CEACAM1, UGT2B28, HSP90AB1, BEX1, PPP1R9A, ASCL1, GATA6, RHOC, FGF9, SH3YL1, KLF6, BBOX1, ARG1, AZU1, CIAO3, CTSG,
MMP7, PRTN3, TF, COX6B1, KRT14, CXCL8, HOXB6, DMD, SRGN, ANXA1, SLC2A5, CYCS, PLP1, TGFBR2, FOXG1, PCBP2, TXNIP, COX4I1, IKZF1, PTPRN2, SCGB1D2, GLDC, OXTR, ST3GAL6, HIPK3,
FAM169A, TIMM9, POLE3, ABCG2, FAR2, MYBL1, RNASET2, FCGBP, RHOB, DHFR, TUBB2B, PMP2, TOMM20, MSRA, GABRP, HSDL2, HPD, MARCKS, CCN3, SULT1C2, SEC62, EIF3G, DPYS, RNASE2, EIF2S3,
COX7A1, RBMX, LGALS4, NSA2, BHMT, UQCRH, TARBP1, SNRPA, DSP, FBP1, ALB, TPK1, CDKN1B, MT1H, NDP, GPM6B, ADAM28, PFKL, PLCE1, FXR1, TPM4, KRT5, EZR, SERPINA1, RNF128,
POLR2I, TBC1D1, GLO1, EIF3K, SUV39H1, ST8SIA4, NRN1, FABP7, SUMO3, PSMD4, TGFBR3, PVALB, HSPB1, BTF3, SELENOP, PAH, RPL36, PPA1, DEFB1, APOA2, PTX3, SORL1, HAMP, KCTD20, MEF2C,
POU4F1, ARHGEF3, MSX1, CAPNS1, UGCG, TCP1, NEFM, ALOX5AP, SNAP25, MGP, TBCA, CAPN6, CDH1, LASP1, CSTA, FLI1, ANPEP, HEBP2, TCN1, KRT81, CALB1, CD59, LRRN3, EYA2, BRD2,
RBBP7, MPPED2, ACSF2, WIF1, RASGRP1, MKNK2, SCAMP1, CCNB1, XPO7, PLS3, CASP10, SLC17A3, RMND1, CYP4A11, KCNJ16, TUBB2A, ATP5PF, SERPINA5, SLC27A2, ADD3, CDK7, MIA, EXOC5, CXCL2, RPL14,
FBXW7, OLA1, PI3, PABPC3, SCD5, CX3CL1, BCAT1, ZNF91, PTBP3, TLR4, SLC25A5, NFATC3, SCRG1, FAM107A, CORO1A, SNRPB, ESR1, PGAM1, SEC61B, CXCL5, ERAP2, MNDA, GNA13, E2F2

Gene set: Dronedarone
